# CRCGN015_HEPG2_48H:K08

Organism: Homo sapiens
Source: Harmonizome dataset Carcinogenome Chemical Perturbation Carcinogenicity Signatures
Set type: small molecule perturbation
Association: gene-small molecule perturbation associations by differential expression of gene following small molecule perturbation
Measurement: gene expression by L1000 assay

trichostatin-a 3.33 um perturbation at 48 h in HEPG2 (Carcinogenome)

Increased expression (1000):
PITX3, PLCH2, HTR6, CRYBB1, ICAM5, NFKBIL1, TFDP2, PFKM, ZNG1A, ASIC4, WNT7A, RTL8A, CRYBA2, ADGRF1, PDZD7, PTPRN, OPRD1, GPR162, SLC2A4, GPR132, CRYBA4, OR3A3, DPF1, FAM90A1, BAD,
KISS1, AP4M1, SRI, AANAT, LDHB, PPIL6, DNAI4, PRSS16, EMX1, INSL5, APOBR, FFAR3, HPCAL4, REM1, TERT, PRKCG, SYP, IL25, FOLR3, APOL5, NXPH4, CRYGB, BMP10, KCNA1, DOC2A,
TSKS, PRDM12, GHSR, TPSD1, PIK3CA, ANKRD37, KCNA10, MSI1, KCNC4, S1PR2, PRAMEF13, KCNQ4, CCDC71, WNT6, KRT83, TP73, KLK5, CABP1, ENTREP2, CELA2B, NME5, CLBA1, GIPR, NPY4R2, ARMCX4,
TRIM11, CDC50B, NYX, AIPL1, PDE6A, NEUROG3, NHERF2, CRELD2, HROB, CEP15, SLC9A3, NGF, ASIC2, SATB1, ADAM30, KLK1, EFNA2, SLC34A1, PNMA3, IQSEC2, KIF26B, PRSS50, HSFX2, VENTX, GALNT8,
JMJD4, MOCS1, NR5A1, SLC18A3, GHRH, LFNG, INPP4B, IFNW1, TYW2, PRKCE, OPN1MW3, CACNG3, NEK11, CNGA1, MPPED1, CABP2, GNA15, GRIK4, TMEM223, PCDHA10, CD200R1, DOC2B, BARX1, BZW2, UNC13A,
DNALI1, DRD5, GJA5, AGAP2, B3GALT5, ARHGAP22, FRMPD4, ZBTB3, MYO16, ACVRL1, FNDC8, RLN2, NPFFR1, AP3M2, BAIAP3, RASAL1, TAGLN3, TULP1, CLDN7, CD22, RASL10A, GPR25, OR7A10, ARC, SARM1,
MAPK11, MMP23B, INSRR, SSBP2, OXCT2, IFT56, BSN, TEX13A, BEGAIN, SLC7A4, ZNF415, LINC02210-CRHR1, APBB1, USP29, FKBP6, IL1B, STIMATE, TSNAXIP1, S1PR5, ZNF34, LDOC1, CD101, ARL4C, GPRIN1, CNPY4,
FUT1, GNAT1, IQSEC3, AJAP1, PHKG2, PLEKHH3, EDN1, GJA3, TDRKH, POU3F3, PIK3R5, MOGAT3, IL12RB1, TMEM40, GFM1, KIAA1614, ETV2, TULP2, CDH9, CHST4, KCNE1, ADCYAP1R1, PITPNM3, PRDM8, PAX1,
DUSP21, ANO2, PSORS1C1, GPR63, RSPH14, SEPTIN5, CA7, MEAK7, CRYGA, JHY, CALHM2, CACNG2, TCP10L, CCDC134, IFT140, TIMP2, CCRL2, ARPIN-AP3S2, GPRC5D, DYRK1B, PPP1R13B, RHBDL1, THEMIS2, HIC1, TRPC4,
KLK15, MLLT1, OR10J1, GUCY2F, DNAH6, DRD1, GPR15, OR3A2, PGP, OTOR, FSCN2, FEZF2, ATOH1, JPH3, KCNJ5, TMEM8B, ARHGEF9, TAF5L, TNFAIP8L2-SCNM1, H2AP, SSTR3, UBE2L6, KCNJ1, CCT8L2, SLC5A2,
NALF1, TRIM13, CAMK4, CACNA1C, PDE6B, CYB5R5, GLI2, BRSK2, CORO1A, SPEG, PRR15L, CYP11B2, SEMA7A, LRRN2, ACR, CINP, SCN4A, KLK14, ZNHIT2, GPR68, SPEF1, KIAA0319, DNAI1, TAS2R3, CAMK1D,
PARD6A, PGM5, NPBWR2, SEC14L4, PTP4A3, HOXC5, TAAR5, ATP8B3, SIGLEC8, A4GNT, SIGLEC9, HOXB8, CD300C, PDE1B, VTCN1, FKBPL, FAT2, CALY, NTNG2, RPS6KA6, NMBR, SLC15A3, POU6F2, PRDM9, NOVA2,
ACTL6B, TNFRSF13B, IL1RAPL1, HIGD1B, NDUFAF5, H2BC11, CFAP69, HCN4, FOXB1, CACNA1B, SPATA7, ZNF215, DGKB, ST7L, ADRA2B, CLDN14, SCRT1, RNF25, ZSCAN9, CARD14, TAS2R1, CHD6, GFRA4, SCN3B, TCF15,
CAPN1, CHRNA6, CRX, HMX1, PPOX, AK5, NPVF, TLL2, OTUD7B, MMP27, PRRG2, INS, CSRNP3, SEMA6B, SLITRK2, MGAM2, KIF24, KCNH1, SHCBP1L, ADRA1B, TRPM2, LGALS13, TAS2R13, DUSP4, PRMT8,
MAPK4, GPR37L1, ZPBP, CACNB3, CFAP43, CCL7, PSPN, AGPAT4, HAPLN2, EXOC6B, SLC1A7, AMH, DAGLA, RFX1, GUCY2D, ACTL8, HSPB3, ARHGEF4, TRHDE, GRIN2B, SPINT2, OR3A1, CCDC40, CALCR, WDR25,
SCN3A, TEF, KCNJ4, TRNAU1AP, GDAP1L1, LIN37, RAB6B, PLEKHG3, HSD17B1, SLC4A3, SCNN1D, BEST2, PRKG1, DSE, SERPINB2, SPATA6L, ADGRB2, CHRNA4, MRNIP, MTMR10, SLC24A4, RNF17, GHR, E4F1, PTK2B,
H4C7, ALX3, EGF, NECAB2, SLC9A2, SCN2A, DNAJB5, VSX1, AVPR2, CCNA1, PCDHGA11, ZBED2, KRT32, HDAC9, MAP3K13, IMPG1, PRLH, NACAD, LDAF1, TNNT1, ARMCX5-GPRASP2, MSH4, CCKAR, CATSPERH, XCR1,
MSTN, ZNF350, ST8SIA5, PGK2, RIMS1, GPR85, INA, EPHB1, B3GALT1, GPR27, GRM5, GCNT4, TNNT3, CLDN8, TLN2, MAP4K2, LBX1, ROBO3, RUSC2, TRPC6, ERBB4, GRIK3, POLM, THRB, CEBPD,
KIF1A, PAX4, ELAVL3, FGF5, PAPOLB, PTGIR, TNFRSF8, DNAH17, HOXD12, ANKRD2, NRGN, GP9, CAPN9, FZD1, PNMA8A, DOT1L, FAAP20, H2BC17, HHLA1, DUSP11, CCDC33, PRSS22, EFNB3, PCLO, B3GALT4,
SOSTDC1, OR2J3, HAND2, BRME1, SLIT3, CASS4, CACNA1E, ATRNL1, E2F2, TNFSF8, LRRK1, DTX3, ACE, FOXL1, NRDE2, OR11A1, SHANK1, PLSCR2, ZNF671, LRRC32, PCDHB8, ZNF205, GATA1, VAV1, SACK1E,
ARL15, DKKL1, CDH20, ACTN3, FOXD3, CYP2A13, UGT1A8, KRTAP2-3, ALLC, OR10H3, OPN1SW, MROH9, NPR1, RASL11B, FSHR, NCR1, KRT3, NTRK1, MYF5, ZFPM2, PAQR5, GBX1, OVOL3, LRRC49, POMC,
FSHB, HTR1A, HES2, EMILIN2, MPIG6B, PHF13, CACNA1F, CXXC4, SOX1, NCR3, POU1F1, ASIC3, ETV3, GJA9, MAGEC3, MYH4, NOS1AP, REC8, ETV7, SLC25A4, RBP3, CDK5R2, MMP2, CNKSR2, SSX1,
PDHA2, MYO3A, PKDREJ, LIN7B, LOC128966586, S100A5, DIRAS2, TSPAN12, FGF22, OMP, TSSK2, MC3R, EGR4, RTP4, SLC22A13, SLC35C1, WNT2B, DTX2, MROH7, GPR173, ATP2B3, CHRM5, IL36R, HTR1B, SSTR4,
SSTR2, MRM1, NPHP1, DGKI, PDE4A, SYN2, CIAO3, SPANXB1, TSSK1B, PILRA, TREH, RBPJL, TANC2, LIMD2, POU3F4, PLA2G2F, MUC3B, STYK1, PRKN, CAMKV, BCAT2, MUC1, DGKQ, SERPINI2, SLC17A7,
TMEM143, GK2, RAC2, MAPK8IP2, MLNR, TBX6, BRDT, KCNB2, SV2A, ZBTB48, FAM246A, CD9, CCDC181, SLC8A2, PRSS23, ST8SIA3, OXT, XDH, IAPP, VWA7, PEA15, CSDC2, GNGT2, GHRHR, ST3GAL5,
PNLIPRP1, RAB43, MMP24OS, FBXO41, TM6SF1, CELA3B, DNAH2, NTN3, RIPK4, NTSR1, KIR3DL1, OR12D3, OR2H2, BET1L, CORT, ZNF221, INSL6, TBXA2R, FRMD1, TRAPPC14, BTBD8, UTF1, IL23A, WRNIP1, SURF2,
MEF2B, TLR3, CHRM2, RAD21L1, ADAM29, CMKLR1, CCDC121, DRC11, NDOR1, B3GALT2, PRKAR2B, PIGQ, TRHR, VGLL1, ADAMTS8, GPR32, GJA8, TFAP2B, GBX2, RAX, CCDC169-SOHLH2, UGT2A1, MIER2, OR2H1, ADAP1,
ADAM8, HUNK, PRAMEF10, AGTR2, HSF4, SAMD14, RIMBP2, CNGA3, STEEP1, C5AR2, AQP8, ZNF154, MSR1, IGFBP3, CNGB1, ARL4D, EID1, GFOD2, OR2W1, PTGS2, CYB5R1, PSENEN, NFATC4, SPIN2A, BBS9,
OR1A2, GSC2, CTBP2, LARP6, OR1G1, TLR1, IFNA1, TEX30, PCDHGA9, CDH22, GTPBP10, MAMLD1, NEUROG2, HABP2, KCNQ3, HOXD13, TLX2, RPGRIP1L, TSC22D3, H2BC12, ADCYAP1, DLGAP2, KCNK13, APOBEC3G, RFPL1,
MED22, ZNF254, KCND1, PARM1, OR1E1, RERGL, ELMO3, IL9R, GRK4, KCNQ2, ZNF93, RXFP3, ZNF688, CLEC10A, CHRM4, TMEM59L, DNASE1L2, ACSM1, OCM2, HDGFL3, CPLX3, TTC23, SCPEP1, PTGER1, DIPK1A,
ARHGEF38, GRM7, OAZ2, PEX5L, CRYM, DENND2A, PAOX, PDYN, IFT27, DEFA4, RUFY1, NR2E3, GJB5, NTN1, ZNF250, FGD2, SDK2, FSD1, CPTP, NIPSNAP3B, FAABTP, RRAS, H2BC21, IL1RAPL2, MAPRE3,
CLEC5A, PVRIG, TACR3, KCNS3, NCS1, MCHR1, CELF3, PNOC, RARG, DUSP28, HSPA2, SNCB, B3GNT4, SPATA17, HCRTR1, SNPH, IZUMO4, FGF16, CTAG2, CDKL5, ARHGDIG, FCN2, A4GALT, ARHGAP33, SLC6A5,
RAB33A, SH3TC2, RUNDC3A, CFAP45, FUZ, ZNF257, NDST1, STXBP5L, ZNF239, AMN, KIRREL1, TEX11, NPFF, SORCS3, KIFC3, CFAP46, ADAMTSL2, RECQL4, MILR1, PTGDR2, SEPTIN4, NFIX, NOX4, TUSC3, TTYH1,
GABRA3, ARMCX1, MYBPH, KCNB1, HAO1, OR2F2, ZNF175, GAGE1, CHRNB4, COL19A1, GPR137, TSPAN2, ONECUT1, CNPY3-GNMT, HOXB1, PACS1, EFNA5, FGF18, FRMPD1, TUT1, FLNC, CDKL3, TIGD6, KRTAP5-3, STARD8,
PLA2R1, TAS2R10, POM121L2, STAG3, ZNF354A, ELAVL4, BEAN1, DOK3, SLCO3A1, SLFN12, TRPV5, AICDA, CDADC1, IPO13, CAPN11, HOXD3, CD300A, DRD2, ZFP36, KIR2DS2, CLDN9, HTR1E, HRH3, LYZL6, HEYL,
GABRG3, RAB27B, GABRQ, ADCY2, TMEM231, CDKL1, MYO15A, ANGPTL3, NMUR1, FOXG1, SLC30A4, LIPE, COQ8B, PCDHA3, AMPD1, CAMK1G, CEMP1, ABHD8, TREX2, TCEAL9, EFHC2, EHD2, MYH1, CDCP1, NME7,
ADRA1A, BEX4, SARS1, RNF186, SUPV3L1, MAPK8IP1, RAB40A, KHDC1L, TRPM8, PYY, TIMM50, CD86, ULBP2, ZKSCAN4, NECTIN1, FCGR2B, SOX14, NCF2, CCR8, GPR75, GPATCH2L, GSG1, TNFSF9, SHB, PRRG3,
PDE7B, PID1, SH2D3C, SPHK2, ADAM21, SCRN3, SPAM1, PRH1-TAS2R14, RADX, AGK, OR10H2, NAGK, NPAP1, HAO2, CHRNG, WWC1, IRF5, HESX1, GNGT1, PMFBP1, PCDHA9, CXCL2, P3H2, GNAT2, RAB3A,
RNASE12, SNAPC4, SYN1, GPRIN2, PARP8, ANKS1B, FABP2, RAB4B, KCNH6, ADAMTS7, TEX12, TUBA4A, ADGRB1, GPR6, CCDC198, STOML1, EPS8L1, NXF3, IFT54, RAPGEF3, SLC28A1, ADAMTS12, CREBL2, LRTM1, CIBAR1,
EXTL1, PPARD, MLF1, GRK1, UPK1A, P2RX6, HOOK3, AMHR2, RDH5, SPON1, FMNL1, PRR36, TTC22, NXPH3, SCN2B, ZNF613, MAPK8IP3, ADCY10, FOXC2, IL12A, EFNB1, SST, LY6H, FOS, CRIP2

Decreased expression (1000):
RPS4Y1, ALDH1A1, RHOB, ANXA5, APOH, S100P, APOA2, ETFB, HMGA2, APOB, NFIL3, SLC5A6, PPP2R3C, AHSG, CEBPA, ITIH2, SEC23A, LYZ, MCUR1, C5, OXA1L, GDF15, MGST2, PYCR1, PCBD1,
APOA1, VAT1, ANKRD10, AKT1, YTHDC1, APOC3, ODAM, SCAND1, AGMAT, CHPT1, RPS6KA3, ASPSCR1, IBTK, CD320, MTTP, GPC3, HERPUD1, PROS1, AMBP, PROM1, KIF5B, CLPX, THAP11, ANKRD17, NNT,
DDX5, SLC25A13, APOE, SIAH2, WDR43, MAP4K4, MRPS2, HLF, RPN2, APOC1, USP8, NCOA4, ANP32B, ZMYND11, FBXO7, CSK, CNNM3, SERPINC1, ABCE1, UBP1, VDAC1, RSAD1, EML4, PUM2, SERPIND1,
PEBP1, B4GAT1, TPX2, RBP4, HPD, JMJD1C, A2M, REV3L, SEC16A, PIPOX, RNASE7, ABCC2, MCM3, NEMF, CASP7, COL9A3, AFG3L2, ARGLU1, IST1, ACIN1, TRPC4AP, PLK1, MEX3C, EIF4E, ORM2,
GMDS, STK25, MARCHF7, CHMP4B, ASXL1, HSPA5, MTPAP, SUPT16H, TXLNA, TLE1, ORM1, COMMD3-BMI1, CCNA2, EZH2, TFB1M, TRAM2, SESN1, TXNDC5, SEC31A, UQCC1, ASCC3, ATAD2B, EHBP1, PLOD1, MBNL3,
CHD1, SREK1, RBM6, HACD2, VIL1, FRS2, RNF220, PSMB5, CSE1L, CDK4, STAM, SLC35D2, PPM1D, YTHDF2, YME1L1, NPR2, NCOA6, BCLAF1, YRDC, HSPD1, VCP, OGFOD1, FOXRED2, IPO4, PRPSAP1,
PTCD3, RNASE4, EAPP, COQ2, VPS54, FXN, STX17, IGFBP1, CD99, ZBTB35, NCK2, BLVRA, TARBP1, FKBP3, DDB2, DDX3Y, IKZF5, ACY1, RPS27L, A1CF, PRPF39, RBM14-RBM4, IGF2BP2, IDE, PPM1H,
FABP1, CAPN7, TAF11, CRYZ, BIRC2, WDR33, NAA35, NME1, ALDH18A1, PPP6C, NUBPL, APOM, MZT2B, F7, PARP4, GALE, FBF1, TIMM13, CPB2, HNRNPK, UBIAD1, FNBP4, SULT1A2, ATP5PD, SCAF8,
SPOP, RBM39, ADI1, ATP7B, TOP2B, XPO1, CASC3, IARS1, AIMP1, CYP1A1, SCRN1, IQGAP2, DENND5A, POLA1, KIF20A, PHKB, SLC19A2, CNDP2, TBC1D4, SLC43A1, HNRNPR, ASGR1, SMC5, SSUH2, NHERF1,
CLOCK, DNAJC9, GUF1, AKIRIN1, NT5DC2, RANBP9, ASXL2, CCT6A, UQCR10, GK, DHRS11, LYRM1, NFE2L2, PGC, CEP85, YAP1, ESF1, ZNF189, MRPL19, MAPK6, CTSA, ABCA5, MRPS7, PSMG1, GLRX,
TENT5A, STOM, BAZ1A, GRSF1, HNRNPDL, ACTG1, HADHA, PRMT5, FAM169A, CYP27A1, ZBTB11, NEDD8, PRDX1, IGF2, ASGR2, MRPL23, ZHX2, CLTC, APPL2, LPGAT1, URM1, SERINC5, F5, RAB4A, CCDC6,
ACSS3, EIF1AY, SNX5, KDM5D, CFI, TM9SF2, BLTP3B, RPS27, DMAC2, CCT3, ZCCHC8, RPS15A, MSX1, SEC61B, PMPCA, NIP7, COCH, SSR1, KDM3A, RELN, DAZAP1, PIGB, EDF1, SOAT2, RIOK2,
ENDOG, HADHB, CHSY1, PSMA3, TMEM214, ARFGAP2, RPRD2, THUMPD1, KPNA2, TGFBR2, PSPC1, KIF1B, CNRIP1, CIDEB, DOLPP1, NCSTN, SH3BP4, TMEM185B, FASTKD5, WAPL, ZNF518A, PPP2CA, GAA, FOXN3, YTHDF3,
CTSH, CRYL1, APLP2, BMP4, NDUFB1, ERLIN1, TM9SF1, RPL36AL, PON2, RBM15, PMF1-BGLAP, PTPRG, ASAP1, MEMO1, DNAJB14, FGG, ARFGEF2, MRPS16, ANG, ATP6V1G1, INPP5A, DNMT3B, PPID, MEP1A, SLC35H1,
LYSET, DKK1, SLC17A9, SLC25A2, SPHK1, GIGYF2, DHRS2, ANAPC1, CCDC85C, TMEM87A, UTP20, NAGPA, SLC22A3, ELOVL2, NR1D2, SECISBP2, CLK4, GOLPH3, ASF1A, KAT7, JPT1, HNRNPD, ANKRD40, AUH, CPNE1,
SORD, QPRT, TRIM28, NCBP3, RPS26, DCXR, CTNNAL1, CAPNS1, GCSH, ASDURF, NSMAF, NELFCD, P4HB, MCM5, TGFBR3, PHACTR2, ABCG5, MATN3, SLC39A6, SRSF2, DDX56, SERPINA3, CEP43, SAE1, HEATR3,
HSPE1, FBXO11, GOLGA1, PLAGL2, CH25H, SP3, RANBP2, SERINC1, SGSH, GDI2, HDDC2, HDAC1, NFS1, QDPR, PYGL, ARL5A, NCOA3, ATP5F1A, UCKL1, TNFRSF10B, ENOPH1, TMEM123, ATMIN, DMAC2L, RBBP6,
RAB7A, MED17, YIF1A, SLC7A6, FPGS, NEK9, MTO1, TBX3, MAP4K3, ATXN7, FLVCR2, SAA4, SPTLC1, TIA1, PSMB1, CLCN5, CNPY2, SCFD1, ATP6V0E2, MZT2A, SH3D19, EIF5B, CARM1, ZNF593, UTP18,
TMEM131, UFM1, CUL4A, DEK, ATP1A4, SLC22A5, AKAP8, NFKBIA, MICU2, SMARCA5, CMPK1, MCM10, RPL27A, CRY1, LRPPRC, SFPQ, SERPINA7, WAC, DNAJC5, ATP5MC1, SERPINF1, IGF2R, TSPYL1, SRRM1, MGA,
C4BPB, GPATCH8, VTN, KIN, ALG8, USP7, CDCA4, ABCF3, GOLGA4, SEMA3B, SOBP, CD164, CEMIP2, TUBG1, ELF2, UPF2, TMX1, POLR2B, PECR, ISCA1, ATG9A, RTCB, UBC, REV1, PHB1,
RPS29, LRBA, ITPRID2, SACS, SLC47A1, LCMT2, HDLBP, ITCH, ZNF443, CHKA, SRSF9, MED23, SCML2, UPF3A, SCML1, DNAJC10, STX16, NDRG3, PCYT2, SLC35B1, LUC7L3, FOXK2, TBP, TOP2A, POGLUT1,
MSL2, NME4, RALB, PCK2, AKR1D1, ABCB4, RETSAT, RBM28, NACC2, SIRAL2, CST3, TRIAP1, TBC1D1, SIGMAR1, BST2, C1GALT1, B2M, G3BP2, RPS13, CCDC59, KMT5B, ADPGK, ZNF266, PHYH, FGA,
MTR, HNRNPF, ZNF556, PNN, SRSF3, RBBP4, SLC39A14, SMCHD1, MED4, PFAS, ARID3A, CCT7, GCFC2, NSMCE4A, AZIN2, ACOT2, TCF12, BRD3, SPTAN1, STAT3, SUMO4, TRIM26, AP1AR, UGGT1, ABCB1,
CRLF1, PROSER1, MAGED1, GTPBP8, DUSP9, NELFB, TTC28, SEC13, CTPS1, SULT2A1, GLT8D1, MUL1, SLC27A2, WDR12, CXADR, IARS2, WWP1, SPPL2A, SRP54, PPIG, KRR1, SUZ12, KRT10, CPNE2, UCK2,
AAR2, EIF3I, SUMF2, P3H1, HAPSTR1, CDCA3, TOR1AIP1, DUS1L, SLC38A10, NUP98, UBE4B, PIK3C2A, HNRNPA2B1, WDR82, DONSON, TRIP12, NASP, BLMH, ZDHHC6, TUBD1, PREB, USP14, ZBED1, ARID4A, SLC16A6,
TUBB4B, XYLT2, EIF1B, LANCL1, RPP38, RPS6KA1, SLC2A8, POLR3D, BCAS3, ECI2, SLC41A3, SMG8, BZW1, SKIC3, CNIH1, MTG1, ZC3H7A, SETD5, VPS35, SEC24A, ITIH3, ANP32E, COX5A, CTNNB1, SET,
KANK1, STAU1, GGNBP2, CPPED1, RCBTB1, UQCRC2, SCCPDH, H3-3B, TTC38, GPX2, HSD17B11, NUP62, USF2, EMC1, MAP3K4, PDSS1, GAS2, SBNO1, PABPC1, PRCP, FBXW4, MTCH2, SPAST, RBM5, RBM25,
NRIP1, PPP1R8, HNRNPU, NOLC1, THOC2, LARP4, SERBP1, PUM1, SYNGR2, UNKL, PAICS, CNOT2, HACD1, SOAT1, COX15, CERS2, CMC2, TULP4, PDZK1, MBIP, TUBGCP5, PIEZO2, SEC23IP, LBR, CDK6,
HMG20A, LIN7C, DNAJA2, GRID1, SPATA20, CDR2, CTCF, CISD1, MRPL12, EP300, DYNC1H1, PRC1, CAPZB, MCM9, GALNT2, FAM8A1, EMC8, GLB1, NUP54, SLIRP, PSME2, MDN1, LOC128125822, MMP24-AS1-EDEM2, JADE1,
HNRNPH2, PABPN1, RAPGEF6, TGOLN2, DSN1, BMS1, PHLPP1, RFK, MARCKSL1, MTUS1, TIMM23, SUCLG2, SRSF10, ELAVL1, PJA2, GATA4, DHX29, ERBB3, SOCS6, COPB1, SMIM10L1, POTEF, CSTF3, PITRM1, STAG2,
SLC1A5, NDUFA1, NRBF2, RPS3A, GOT2, HAUS4, PSMD10, SGPL1, TP53, FAM168B, MID1IP1, PPP1CA, ORC6, PCBP4, PDZD8, SLC35F2, PHGDH, APMAP, FAM53C, STAMBP, RPL9, CYTH1, RBM12, ACOX2, RPS12,
YTHDC2, ROCK2, PIGG, TF, KDM1A, LGR4, RPS27A, RRN3, ZNF652, RPS6KB1, UBB, PPT2, ZNF761, PDE3B, RPL35, ETV4, DAAM1, KPNA3, RTRAF, NUP160, YWHAB, PRKAB2, SERPINF2, TM4SF5, JARID2,
PFN1, ECHS1, CCNJ, MYC, IL22RA1, SF3B1, DARS1, MAP2K3, TBCA, PCF11, PIP4K2A, GAPVD1, ELL2, MRPL39, WDR6, ATP5ME, MAPKAP1, ENTR1, PRP4K, IL17RB, ATP5MC3, COASY, NR0B2, HNRNPM, NDUFS1,
IVD, ECD, ABCG2, USP11, PRPF8, DNAJC15, NELFA, TMEM135, MAPRE1, RAB5IF, PLAC8, FCGRT, ZEB2, UBE2G2, PRKCZ, TRIM44, CDPF1, KIF3B, SPTBN1, ASAH1, PPP2R2A, NME2, EMC6, ID2, INTS3,
CTSB, TM9SF3, MRPL3, SLC7A11, OSBPL9, EXOSC8, LAMC1, ILK, GGH, PSMD7, CPVL, SPAG9, HHEX, ABCB6, TMEM184C, RPS8, ISCU, SEPHS1, RPL13A, TJP2, GRB14, TESC, TRAPPC12, PLIN2, DPH2,
EPRS1, HMOX1, PSMA6, SIAH1, NPC1, DCPH1, SAC3D1, DOLK, SNRPB, RNMT, SDR39U1, IL6ST, LAMP2, ZBTB10, CHCHD3, ARHGAP12, EPB41L2, RPL30, STRN3, NIPSNAP1, CNOT9, BTBD3, BNIP2, CENPA, CKAP5,
MPST, RHBG, HEXIM1, ARL6IP1, TACC3, RPL39, TFF1, SEPTIN2, TRAPPC8, RPS17, GTF3C3, TRIB1, LCAT, RBM10, GTPBP6, ALG9, LAIR2, RPL11, SELENOP, HSDL2, XPOT, SRPK1, UIMC1, PEPD, NDUFC1,
EIF4B, ZNF587, VCPKMT, KHNYN, SNX24, ZFX, SHOC2, XPNPEP1, PIP5K1B, USP1, DAG1, TENT5C, CPSF6, PLIN3, CAMKMT, ZDHHC18, TMT1A, HNRNPAB, WDR1, TBCB, SMPD4, DYNLL1, CENPX, LRP5, MAN1A1,
PM20D1, ADGRA3, RPL18, ENTPD4, ETNK1, KIAA0232, RPS10, ADO, FABP5, TAF9, PLOD3, ARL10, GTF2H5, ZBTB24, DHTKD1, ARIH1, TM9SF4, HNRNPA3, IPO5, TASOR2, TMED7, RALGAPB, LRRC20, ATP1B1, PRKAR1A,
CTDSP1, SMPDL3A, HP1BP3, LARP1, DENND10, DLGAP5, NUP133, GSPT1, PCM1, TOR1AIP2, U2SURP, NAA15, SRPRB, UBE4A, RALGAPA1, NQO2, SECISBP2L, UBA2, MRPL58, PIR, DLK1, SRMS, PIK3R1, CTPS2, EIF3A
